Organism: Homo sapiens
Source: Harmonizome dataset Tahoe Therapeutics Tahoe 100M Perturbation Atlas
Set type: drug perturbation
Association: gene-drug perturbation associations by differential expression of gene following drug perturbation
Measurement: gene expression by RNA-seq

Increased expression (100):
PTMA GAPDH RPS3 RPS12 TMSB10 RPL12 RPL37A RPS19 RPS6 S100P RPL26 RPS2 RPL18 RPL36 PIGR RPS8 RPL23 EREG NPM1 GPRC5A ENO1 ARL6IP1 RPLP2 RPL11 RPL17-C18orf32
RPS29 RPL32 RNF43 DDIT4 H1-0 AREG RPLP1 RPL5 RPL34 RPS17 HNRNPH1 RPL19 RACK1 TNS4 EIF1 ANXA2 RPL9 VCL RPL13A PGK1 MDM2 RPS23 RPL4 CEMIP RPS27
PRELID2 PUM2 FAM13A RPS27A RPL31 RPL10A ARHGAP32 FTH1 RPL37 RPL7 HSD17B12 SLC25A5 FTL HSP90AB1 RPS25 AP2B1 RPS14 TXNIP RPL27 RPL3 SCD PSMB1 ISG15 RPL7A RPL6
PLAUR NAP1L1 MBD5 RPL35 SLCO1B3 TNFRSF10B GSTP1 EPCAM PNISR B2M CADPS ATF4 ACTN4 RPL8 EIF2S2 UQCRB KDELR1 PCBP2 MED13L ONECUT3 INSIG1 PABPC1 RPS11 COX6C SOX9

Decreased expression (100):
MUC5AC, LMO7, CD55, ITGA6, MYO1E, SLC12A2, VEGFA, HSP90B1, ERO1A, EZR, BCAT1, PHLDA1, TTC3, AGAP1, MED13, SOX4, PTPRK, GBE1, GFPT1, GRIN2B, TFF1, GREB1L, TPM4, MUC5B, RALGPS2,
SVIL, FAT1, RBPJ, MUC17, ESYT2, GRB10, PITPNC1, JMJD1C, MARCHF3, PSD3, BAIAP2L1, FOSB, BTBD9, EXT1, ALCAM, RPS6KA5, CEACAM5, IQGAP1, AKAP9, LOC112694756, GMDS, LGALS3, NPSR1, GCC2, PDE4D,
NEBL, UBC, SERPINE2, CRACD, FBXO11, SNX9, AGR2, PER2, ATP1B1, SAMD5, KDM7A, CALB1, TJP1, EGFR, TPT1, SRRM2, AFF1, SH3D19, LAMA4, ARIH1, GAREM1, F3, FOS, GOLGB1, ERC2,
RNF217, HSPA9, EGLN3, LMNA, UNC13B, PPARG, NAB1, HM13, BTG1, DIAPH1, POTEF, KTN1, RIGI, BACE2, DIAPH2, MLF1, NEDD9, PMEPA1, VCAN, SLC35F3, RREB1, GNB1, CRY1, HILPDA, FNDC3B

Gene list: Verapamil_LS 180
Verapamil perturbation in LS 180 cell line (Tahoe Therapeutics)
